# Rimonabant_SNU-1

Organism: Homo sapiens
Source: Harmonizome dataset Tahoe Therapeutics Tahoe 100M Perturbation Atlas
Set type: drug perturbation
Association: gene-drug perturbation associations by differential expression of gene following drug perturbation
Measurement: gene expression by RNA-seq

Rimonabant perturbation in SNU-1 cell line (Tahoe Therapeutics)

Increased expression (100):
PDE4D, SOX6, TXNRD1, FLNB, TJP1, RPL3, BMP2K, NFAT5, IMMP2L, AHNAK, PDGFC, PYGB, PRELID2, HDAC9, ADAM10, EZR, LOXL3, CITED2, EEF2, ECT2, TMEM65, NBEA, EGFR, DPYD, PDE4B,
EEF1A1, TGFBR3, GLI2, ITGB1, PPP3CA, CRIM1, GLI3, FAT1, ZEB1, GSE1, ZNF608, NUP58, MAP3K14, MYO5C, LOC112694756, CNOT6L, RAB27B, NCEH1, UBR5, MYCBP2, SPTAN1, MACROD2, HEG1, ZNF292, KDM4C,
GCNT1, NCKAP1, FBLN2, TBC1D5, ENTPD6, LPP, PARD3, SPATS2L, PLK2, KLF3, ITGA6, CDC73, SDK1, BNIP3, DDAH1, ZMYM2, FHIT, TXNIP, PTBP2, ATP9B, VCL, CCDC68, SEPTIN11, HIVEP2, SMAD6,
CCNL1, TSC22D1, MBD5, EVI5, AHCYL2, SYNE2, GLS2, ANK2, CHD7, CREB5, PCGF5, ARID1A, CD47, DYNC1H1, PKM, ZBTB38, CDK19, FAM13A, BLTP1, KLC1, HJURP, MTR, RNF145, HELZ, YEATS2

Decreased expression (100):
PTMA GAPDH TPT1 RPS6 RPL35A RPS8 RPL31 RPLP1 RPS13 RPL34 RPL37A HSP90B1 RPL9 RPS23 RPS3 RPS25 RPS27A HSPA5 RPLP2 RPL26 NAP1L1 RPS24 RPS29 CPED1 RPL19
EIF1 HSP90AA1 RPS19 RPL11 RPLP0 FOXP1 YWHAB FTL ACTG1 RPL38 S100A9 MYL12B RPL13A RPL7A RPL30 KPNB1 RPS21 S100A6 CALM2 RPL27A RPS12 RPL23 RPL36 ZMYND8 RPS16
HLA-B S100A10 RPL12 RPL8 UQCRB RPL37 RPL5 VIM YWHAE PSMA7 RPL10A WSB1 TUBB4B IFITM3 RPL36A PSD3 FNDC3B RPS28 RPL15 RPS27 RPS17 RPS11 HNRNPH1 RPL28 LOC102724023
CALM1 RPS5 PITPNC1 ASH1L TMSB10 HSPB1 EEF1D RPS14 ASPH NUFIP2 ENO2 NOP56 RPL35 RPS15 GPRC5A ATP1B3 HMGB1 ZRANB2 COX4I1 RPS10 MYL12A RPS20 VDAC1 KHDRBS1 RPL7
